# Methotrexate-0.3 mg/kg in Corn Oil-Rat-Liver-0.25d

Organism: Rattus norvegicus
Source: Enrichr library DrugMatrix
Set type: genes differentially expressed in rat or human cells and tissues after a compound
Resource: https://ntp.niehs.nih.gov/drugmatrix/

Up-regulated or higher (313):
Akr1c14, Tp53i13, Lsm5, Mrps14, Clec4f, Copa, Bola3, Nek7, Uso1, Mlycd, Mat1a, Pold4, Samm50, Pdk2, Cib1, Copb2, Retreg1, Serping1, Rcl1, Cyp2e1, RGD1563521, Arf4, Srm, Prodh1, Usp2,
Atad3a, Babam2, Pdia4, Ndufs7, Mrpl53, Tmed9, Hsd17b12, Ca3, Psmg1, Mrpl17, Creld2, Fmo3, Emc3, Mrps7, Eef1b2, Cdkn1a, B3galnt1, Rbm8a, Cyp2j3, Hacl1, Mdh2, Fkbp11, Aldh3a2, Ppa1, Cdo1,
Ybx1, Nudt4, Mrnip, A2m, Atp1b1, Mcrip2, Mgst1, Spcs3, Ncln, Serpina3c, Uqcrc2, Gckr, Ethe1, Cox5a, Lrg1, Rnf139, Slc2a2, Stap2, Psmb2, Uqcrh, Igfbp3, Pah, Sephs2, Mafb, Atp5mc1,
Glul, Tuba1b, Tpt1, Sod1, Klf15, Nudt21, Mtch2, C9, Rdh16, Hpn, Serpina3n, Plau, Lyve1, Chchd3, Acads, Snw1, Sds, Il6r, Cdc50a, Reep6, Pttg1ip, LOC679725, Mrps35, Gys2, Tgoln2,
Pdia3, Cdk11bl1, Dcxr, Ube2g2, Fah, Pgam1, Cstb, Atp5mc2, Scoc, Bnip3l, Tram1, Psmc1, Asic3, Itih3, Rpl6, Ppif, Cox7b, Gabarap, Apcs, Manf, Rab5if, Hprt1, Rpl10a, Trir, Tmem126a,
Arg1, Psmb3, Hoga1, Slc25a20, Acaca, Csad, Apoa1, Esd, Acox2, Rbm25l1, Rps6, Tardbp, Itpa, Pon1, Tusc3, Serpina11, Sdf2l1, Atp5f1a, Psma6, Gpat4, C1h11orf58, Eif3h, Mrpl18, Cd302, Mpnd,
C1qb, Tsc22d3, Rps17, Mbl1, Agpat2, Agt, Cox7a2l, Itih4, Selenop, Rps20, Mtarc1, Nr1i2, Mrps31, Kdelr2, Eif4a1, Cpt2, Fbxw5, Msrb1, Ccng1, Pnpla2, Psmd6, Ifngr1, Grpel1, Atp5po, Lamtor2,
Kgd4, Ppp2ca, Selenbp1, Ndufb5, Degs1, Tacr1, Sult1a1, Cope, Thnsl2, Nipsnap1, Tsku, Rpl32, Stip1, Hspe1, Slain2, Hmgcr, Lrpprc, Tmem147, Psma1, Slc3a2, Zfp354a, Atp5pb, Serp1, Acta2, Arl6ip5,
Atp5mc3, Sult1b1, Cisd1, Snrpel1, Fmo1, Tmem14c, Mst1, Cidea, Nedd8, Fkbp5, Sar1b, Cxadr, Ndufa3, Pfkfb1, Rps19, Cyp1a2, Myd88, Ahcy, Gnpat, Nme1, Timm23, Tm4sf4, Herpud1, Timm8a1, Uox,
Rps10, Psmd9, Polg2, Dgat1, Psmb7, Lrp1, Psma2, Ftcd, Slc25a3, Tmem38b, Ywhah, Hp, C1qbp, Gphra, Nme2, Dstn, Xirp1, Fth1, Hsd17b10, Psmc5, Odc1, Ovca2, Ndufv2, Zfp189, Swi5,
Exosc5, Lamp1, Btf3, Mdh1, Ubxn6, Immt, Pccb, Havcr1, Chpt1, Pex11a, Tmem41a, Prkar2a, Acy1, Dohh, Hspa8, Timm10, Tmed2, Adtrp, Cyp17a1, Slc37a4, Ndufb8, Atp5f1c, Plpbp, Ndufa5, Hsd17b6,
Apoe, Ran, Myo1b, Shmt2, Ivns1abp, Slc25a33, Omd, Orm1, Idh3g, Rps3a, Atp5f1d, Dpys, Rack1, Klc4, Mfsd2a, Wdr83os, Tbca, Gnmt, Fgb, Ctss, Slc40a1, Mcee, Pkdcc, Cbs, Pgap6, Smim14,
Tat, Aspa, Rpl18, Ssr3, Ppp1r3c, Zfp36, Cideb, Pxmp4, Cycs, Ppcs, Mpst, Serpina3m

Down-regulated or lower (287):
Aadac, Abcb11, Abcc6, Acaa1b, Acaa2, Acad8, Acadl, Acadm, Acadvl, Acly, Acp2, Acsl1, Acsl4, Adh1c, Adi1, Adora3, Adss2, Auh, Agxt2, Aifm1, Akr1a1, Akr1d1, Akr7a3, Alad, Alb,
Alcam, Amacr, Anapc11, Ankrd46, Aox1, Apoa2, Apoa5, Apoc1, Arhgef19, Asgr2, Atp6ap2, Avpr1a, Azgp1, Baat, Bkgd, Bmp1, Bri3, Bsg, C13h1orf115, C2, C3, C4bpa, C4bpb, Calm3, Carhsp1,
Cavin3, Ccl6, Cd74, Cdh1, Cebpa, Churc1, Cldn3, Clpx, Comt, Cp, Cpb2, Cpn1, Ctdsp1, Cth, Cxcl12, Cxxc5, Cyb5a, Cyp2a2, Cyp2c11, Cyp2c22, Cyp2c6, Cyp3a18, Cyp3a23-3a1, Cyp4f6, Cyp51,
Cyp7a1, Dab2ip, Ddc, Ddx6, Depp1, Dhrs3, Diaph1, Dlc1, Dnase1l3, Dpp4, Dpyd, Dram2, Echdc2, Egfr, Ehhadh, Ei24, Eif2s1, Enpep, Enpp3, Ephx1, F10, Fabp1, Fabp7, Fads1, Fads2,
Fahd2a, Fasn, Fbxo9, Fcf1, Fdft1, Fkbp1a, G0s2, G6pc1, Gamt, Gbe1, Gc, Gcgr, Gck, Gclm, Gda, Gjb1, Glod5, Glyatl2, Gnb1, Gne, Grhpr, Gsta2, Gsta3, Gstt3, Gucy1b2,
Gusb, Haao, Hadh, Hadhb, Hao2, Hectd1, Hmga2, Hmgcs1, Hnrnpk, Hnrnpm, Hrg, Hsd17b2, HSD3B, Inhbe, Insig2, Ip6k1, Ivd, Kank1, Khk, Klkb1, Kmo, Lamp2, Lcat, Ldha, Ldhal1,
Lgals8, Lipc, LOC100125365, LOC100910973, LOC120101643, Ltap1, Macrod1, Maob, Map2k5, Map4k3, Mfn2, Mgat4b, Mgmt, Mif, Mrfap1, Msmo1, Mtarc2, Mvd, Mvk, Ndufa10l1, Nfe2l2, Ninj1, Nipsnap3a, Nit2, Nlgn2,
Nlrp6, Nme3, Npc2, Nptxr, Nr1h3, Nr1h4, Nrep, Nsdhl, Nt5e, Nudt16l1, Oaf, Osgin1, Oxa1l, Pbld1, Pdia5, Pecr, Pemt, Pgk1, Pgrmc1, Pigr, Pkig, Pklr, Plpp3, Pmpca, Pmvk,
Popdc2, Prdx1, Prelid1, Prph, Psmd4, Psme1, Psme2, Pts, Puf60, Pyroxd2, Rab11a, Rab29, Rarres2, Rcbtb2, Rdh11, Reln, Retsat, Rfc1, RGD1561181, RGD1564906, RGD1565157, Rida, Rnase4, Rnf128, Rnls,
Rpl12, Rpl39, Rpsa, RT1-Da, Sc5d, Sdhb, Sec11a, Septin9, Serpina10, Serpind1, Sert1, Shfl, Slc10a1, Slc19a2, Slc22a1, Slc22a18, Slc25a30, Slc27a2, Slc6a13, Slco1a1, Slco2b1, Smad5, Smpd1, Sod2, Sparc,
Spns1, Spp2, Srd5a1, St3gal6, Stac3, Stard10, Stbd1, Stmn1, Stmp1, SULT1C1, Sult1e1, Sult2a1, Tagln2, Tent2, Tgm2, Timm13, Tm9sf1, Tmem50a, Tmpo, Trappc13, Trim28, Tsc22d1, Tst, Txn1, Txnip,
Ube2b, Ubl4a, Ugdh, Ugp2, Ugt2b15, Upb1, Urah, Vegfa, Vkorc1, Vtn, Wbp1l, Zfp36l1
